Organism: Homo sapiens
Source: Harmonizome dataset Carcinogenome Chemical Perturbation Carcinogenicity Signatures
Set type: small molecule perturbation
Association: gene-small molecule perturbation associations by differential expression of gene following small molecule perturbation
Measurement: gene expression by L1000 assay

Increased expression (7):
- PKIG (cAMP-dependent protein kinase inhibitor gamma)
- ARID4B (AT-rich interaction domain 4B)
- MRPL12 (mitochondrial ribosomal protein L12)
- TXNRD1 (thioredoxin reductase 1)
- ECSIT (ECSIT signaling integrator)
- PNKP (polynucleotide kinase 3'-phosphatase)
- RCC1L (RCC1 like)

Decreased expression (12):
CCDC86 BASP1 THAP11 EBNA1BP2 BCAT1 TRAPPC3 IGF2BP2 YME1L1 RGS2 HIF1A TENT4A CANT1

Set: CRCGN017_MCF10A.TP53.M_24H:J03
2-chloro-p-phenylenediamine sulfate 11.09 um perturbation at 24 h in MCF10A.TP53.M (Carcinogenome)
